Organism: Homo sapiens
Source: Harmonizome dataset LINCS L1000 CMAP Signatures of Differentially Expressed Genes for Small Molecules
Set type: small molecule perturbation
Association: gene-small molecule associations by differential expression of gene following small molecule perturbation
Measurement: gene expression by L1000 assay

Increased expression (172):
1060P11.3, ALDOA, ALDOB, ALDOC, AP3D1, ARF3, ARHGAP29, ARHGEF18, ARL4C, ATF3, ATG2A, ATP10D, ATP1A1, ATP6V0D1, BAMBI, BMP2, BTG2, C2CD2L, CAP1, CAPZB, CCND3, CCNG2, CD24, CD55, CDIPT,
CDKN1A, CHN2, CITED2, CLDN3, CLPTM1, CORO1A, CPA3, CYB5R1, CYFIP2, CYLD, DAPK1, DDIT4, DDX17, DGKA, DHRS2, DNAJC6, DUSP5, DUSP6, DYRK3, EDNRB, EFNB2, EGR3, EIF5B, ETS2, EZR,
FABP1, FADS3, FAM117A, FLRT3, FNBP1L, FOXO4, FYN, G6PD, GABARAPL2, GABRE, GDI1, GM2A, GPM6B, GSDMB, H1-0, H3C10, HECA, HIC2, HMOX1, IFI27, IFI6, IFT27, IGF2R, IGHM, IL1B,
INHBA, INSR, ITGA8, ITM2C, JAG1, KHDRBS3, KIAA0040, KIF5C, KLF6, KLF9, L1CAM, LGR4, LPIN1, LRRN3, LUC7L3, MAF, MAL, MAN1A1, MAP1LC3B, MARK4, MCOLN1, MIR22HG, MVP, NCAM1, NDRG1,
NEAT1, NEDD9, NFIL3, NIT1, NPTX2, OLFM4, PACSIN2, PBXIP1, PCDH9, PCK1, PDPK1, PEG10, PID1, PIK3CD, PLA2G15, PLIN2, POLR1D, PRKCB, PROM1, PRSS3, PSAP, PTN, PTPN1, PTPRD, RAB11FIP1,
RAP1GAP, RAPGEF2, REG1B, RIOK3, RND3, RSRP1, RTN2, RUNX3, SDC3, SERPINE1, SGCE, SH3BGRL3, SHC1, SIK1, SKAP2, SLC1A1, SNAI2, SND1, SPINK1, SPOCK2, SPON1, SPSB3, SPTSSA, SST, STAT1,
STX7, TAX1BP1, TBX3, TCIM, THEMIS2, TIMP3, TIPARP, TKT, TOB1, TPP1, TSC22D2, TSPAN13, TSPAN7, TUBB2B, TUFT1, UBE2L6, VNN1, WASL, WIPI1, YWHAZ, ZBTB18, ZFP36

Decreased expression (221):
ADI1, AK4, ALCAM, ALDH3A1, ALDH5A1, ANXA1, ATF1, ATF5, AURKB, AZU1, B3GALNT1, BCAT1, BID, BMAL2, C1R, C1S, C2CD5, CA12, CASD1, CBR3, CCDC91, CDC25A, CDK2AP1, CENPU, CFH,
CHEK1, CIRBP, COCH, COL4A2, COL5A2, COL6A2, COMT, CRYBG1, CST3, CTPS1, CXCL8, DCTD, DEK, DLG5, DNAJC9, DNPH1, DPYD, DRAM1, DUT, ECT2, ELP5, ENDOG, ENOSF1, EPCAM, ESR1,
FAIM, FBN1, FBP1, FEZ2, FOXM1, GALNT12, GALNT7, GBE1, GCHFR, GNPDA1, GOLM1, GSAP, GTF3A, HDDC2, HDGFL3, HMGA2, HMGB1, HOXB2, HOXB7, HSPB1, IFIT3, IGFBP1, IGFBP3, IGFBP4, IGFBP6,
ING3, JADE2, KEAP1, KLK10, KLK11, KMO, KRT14, KRT15, KRT18, KRT5, KYNU, LDLR, LMNB1, LOX, LOXL1, LSM7, LTF, LY96, LYZ, MANSC1, MAPK13, MCM2, MCM3, MCM5, MCM7,
MDK, MLPH, MPDU1, MRPS35, MSRA, MTHFD1, MTHFS, MUC5AC, MUC5B, MYL6B, MYO5C, MYOF, MZT2A, NBN, NETO2, NFKB1, NIBAN1, NKX3-1, NME4, NMI, NNT, NOL3, NPEPL1, NREP, NRIP1,
NSMAF, NT5E, NTS, NUCKS1, NUDT15, NUPR1, OGFOD3, P2RX4, PAICS, PAIP1, PCCB, PCLAF, PDE4A, PEMT, PHF11, PHKA1, PIGB, PIP, PLBD1, PLOD2, PLP2, PLPP2, PLTP, PMF1, PMP22,
PRNP, PSMC2, PTGIS, RAD51AP1, RAI14, RBBP8, RBM3, RCN1, REEP5, REPIN1, RGCC, RNH1, RRM2, RXYLT1, S100A2, S100A4, S100A7, SCCPDH, SCD, SCRN1, SENP6, SERPINH1, SLC25A13, SLC25A15, SLC2A10,
SLC35F2, SLC39A4, SLC5A6, SLC7A1, SLCO1B3, SMYD2, SNRPE, SORBS2, SORBS3, SPAG7, SPDEF, SPR, SPRY2, SREBF1, ST7, STAG1, STC2, STEAP1, STEAP3, SUCLG2, SUMO3, SYNCRIP, TFDP1, TFF3, TGM2,
TIMELESS, TLCD3A, TLK1, TMPO, TNFAIP6, TOR1A, TP63, TRIM29, TRIP13, TRMT5, TSPAN6, TTC39A, TUBB6, TYMS, UBE2C, UFC1, VBP1, WFDC2, YWHAE, ZMYND11, ZWINT

Gene list: BRD-K69840642_HDAC6 inhibitor ISOX_PC3_24.0_h_10.0_um
